# CHMP1A

Organism: Homo sapiens
Source: CM4AI KOLF21J CRISPRi Gene Perturbation Atlas, Harmonizome

Up-regulated genes (236):
ABCF2, GPR4, NEU4, LRRC10B, SLC22A10, FGD6, ZC2HC1B, KCNU1, HHLA2, WBP4, PTGFR, ZNF704, DEPP1, PITX3, RAB44, SETD7, TEX53, WDR90, SLFN12L, BARX2, LSM1, EIF1AX, SP7, CD5, PSKH2,
PDYN, SCRN1, C17orf67, GRIA2, BEND2, GPR132, SCPPPQ1, DDTL, HSD3B7, LURAP1L, ATL3, PNMA8B, CXCR6, CRYBA1, SCRT2, HNF4A, DEFB124, EIF1B, MAGEA2, BDKRB1, OSBPL3, HAVCR1, TUBA3E, PNMA6F, CACNG3,
NOP2, PNLIPRP3, HECTD1, SPP2, ITGB3, HEATR5B, OAS2, CYP1A2, LINC02798, TAS1R1, EIF2S3B, PIGZ, TEKTIP1, NUTM2F, ADAMTSL5, KCNK3, KRT39, SLC25A31, C5orf46, KLF2, MFAP5, RFX6, MISP, RAD51C, COX4I2,
FBXL17, CD72, ISM1, OLAH, CH25H, SLC22A7, NPAS4, HMCN2, KRT17, TBC1D21, RPL36AL, WNT11, ZNF436, VEGFD, FUZ, ANXA10, PARP3, MAPK1IP1L, CCDC167, SQOR, CIMIP4, ALOXE3, TMEM215, FOSB, FCMR,
P2RY2, CALHM3, CD274, LYZL1, DES, GSTT4, UNC45B, CX3CR1, PCDHA3, AGBL1, TYRP1, AWAT1, CPNE6, FAM153A, C17orf78, SPATA31G1, IL5, KCNA2, CAMKK1, MRPL14, KRTAP9-3, BDP1, DOK6, PELI1, DAW1,
ANGPTL6, TMEM82, TMEM176A, PCDHA2, ACER1, PADI6, PITX2, TAS2R8, SLC13A2, IRX4, SLC38A3, SIRPG, ADGRD2, RBM47, KRT19, GOLGA6B, CIMAP1B, HAND2, CXCR5, GDF7, VXN, RNF148, DNAH6, PLVAP, ADH1A,
ETFRF1, MAGEB2, SMYD1, DNTT, MYPN, INSM1, ZC3H11B, MFN1, FBXL22, CABP4, SLC25A34, CFHR3, CLEC1B, PROZ, TAPBP, UGT1A7, PCDH8, ERAP2, TMEM191B, CIMIP6, DNAJC22, SERPINB3, MMP19, PAPPA2, SFTPC,
C1orf50, KRTCAP3, SCD5, C3orf85, B4GALNT2, VCAM1, XPNPEP2, CIDEA, DHX57, CPSF4L, MICU3, PPDPFL, KIF4B, SSTR1, SPDYE9, BOD1L2, FBXO47, SLC15A5, TNFRSF17, CFH, C2orf76, DPEP2NB, TMPRSS3, GFOD1, FKBP9,
ZMIZ1, CHRNB3, ANXA6, SH3TC1, PAQR9, THRSP, IL2RA, LOC124903372, ASGR2, PLET1, MANSC1, DHRS7C, SLC35D1, SULT1A4, P2RY13, KCNA4, GK3, PENK, TBC1D3B, PRRC2B, IL33, CFAP184, SLC22A8, MOS, CYP2D6,
CFI, RIBC1, CYP3A4, GIMAP4, SERPINA12, MMP27, SLC6A2, PCDHGA8, FAM135B, TMEM100, SIGLEC9
